# CPC014 PC3 6H-BRD-A52193669-10.0

Organism: Homo sapiens
Source: Enrichr library LINCS L1000 Chem Pert
Set type: genes differentially expressed after treatment with a drug or compound
Resource: https://clue.io/

Up-regulated or higher (61):
- TMEM97 (transmembrane protein 97)
- MELK (maternal embryonic leucine zipper kinase)
- CYP3A43 (cytochrome P450 family 3 subfamily A member 43)
- CA6 (carbonic anhydrase 6)
- ARHGAP33 (Rho GTPase activating protein 33)
- UTP14A (UTP14A small subunit processome component)
- DLAT (dihydrolipoamide S-acetyltransferase)
- UBQLN2 (ubiquilin 2)
- DICER1 (dicer 1, ribonuclease III)
- CACNG5 (calcium voltage-gated channel auxiliary subunit gamma 5)
- APOE (apolipoprotein E)
- C5 (complement C5)
- CCKBR (cholecystokinin B receptor)
- LETM1 (leucine zipper and EF-hand containing transmembrane protein 1)
- FOXC2 (forkhead box C2)
- NQO2 (N-ribosyldihydronicotinamide:quinone dehydrogenase 2)
- LAP3 (leucine aminopeptidase 3)
- ALDH18A1 (aldehyde dehydrogenase 18 family member A1)
- C1orf54 (chromosome 1 open reading frame 54)
- ARL6IP1 (ARL6 interacting reticulophagy regulator 1)
- IGHM (immunoglobulin heavy constant mu)
- PRX (periaxin)
- NREP (neuronal regeneration related protein)
- PTK2B (protein tyrosine kinase 2 beta)
- OLFML2B (olfactomedin like 2B)
- PTMA (prothymosin alpha)
- PAGR1 (PAXIP1 associated glutamate rich protein 1)
- SMYD3 (SET and MYND domain containing 3)
- ABR (ABR activator of RhoGEF and GTPase)
- GLP2R (glucagon like peptide 2 receptor)
- CD44 (CD44 molecule (IN blood group))
- CCND2 (cyclin D2)
- UBE2C (ubiquitin conjugating enzyme E2 C)
- ADH5 (alcohol dehydrogenase 5 (class III), chi polypeptide)
- NPRL3 (NPR3 like, GATOR1 complex subunit)
- CHD8 (chromodomain helicase DNA binding protein 8)
- CORO1A (coronin 1A)
- CDC27 (cell division cycle 27)
- GTF3C5 (general transcription factor IIIC subunit 5)
- EPHX2 (epoxide hydrolase 2)
- DGCR11 (DiGeorge syndrome critical region gene 11)
- PHGDH (phosphoglycerate dehydrogenase)
- HSPH1 (heat shock protein family H (Hsp110) member 1)
- APPBP2 (amyloid beta precursor protein binding protein 2)
- AP2S1 (adaptor related protein complex 2 subunit sigma 1)
- BSPRY (B-box and SPRY domain containing)
- ABCD3 (ATP binding cassette subfamily D member 3)
- LOXL3 (lysyl oxidase like 3)
- SNHG20 (small nucleolar RNA host gene 20)
- NPHP4 (nephrocystin 4)
- AKAP9 (A-kinase anchoring protein 9)
- IDH3B (isocitrate dehydrogenase (NAD(+)) 3 non-catalytic subunit beta)
- ZNF586 (zinc finger protein 586)
- CD93 (CD93 molecule)
- MARS1 (methionyl-tRNA synthetase 1)
- HOMER2 (homer scaffold protein 2)
- AKAP8L (A-kinase anchoring protein 8 like)
- COPZ2 (coat protein complex I subunit zeta 2)
- SOS2 (SOS Ras/Rho guanine nucleotide exchange factor 2)
- HSP90B1 (heat shock protein 90 beta family member 1)
- RAD50 (RAD50 double strand break repair protein)

Down-regulated or lower (31):
ADCY9 AHNAK ATXN7L1 CCDC33 CCDC40 CD86 CDC14A CDK1 CENPS CHD3 CLDN7 CNIH1 DAXX DCAF6 DCP1A DSP ELK4 FKBP1A FOXG1 GJD2 GLUL GPX1 HTATSF1 IGSF3 IL13RA1
ITGA2B KAZALD1 KEAP1 NOS3 STAT5B TP53BP2
